Organism: Homo sapiens
Source: Harmonizome dataset NIBR DRUG-seq U2OS MoA Box Gene Expression Profiles
Set type: drug perturbation
Association: gene-drug perturbation associations by differential expression of gene following drug perturbation
Measurement: gene expression by RNA-seq

Decreased expression (11):
RPL11, NFKBIA, RBPJ, MYL6, GFM2, RXYLT1, TOR1B, SPG21, WTAP, SAV1, LRRC37B

Gene list: AC-33-YJ09_0.01uM
Dose=0.01uM, 9-Methoxy-2-[2-methoxyethyl(methyl)amino]-6,7-dihydropyrimido[6,1-a]isoquinolin-4-one, Inhibitors of Signal Transduction Pathways;MAPKAP-K2 (MK2) Inhibitors targeting MAPKAPK2 (Novartis, 11290018)
Link: https://pubchem.ncbi.nlm.nih.gov/compound/11290018
